# CNS2 Regulatory T (Treg) cells knockout GSE57272

Organism: Mus musculus
Source: Enrichr library RNA-Seq Disease Gene and Drug Signatures from GEO
Set type: genes differentially expressed between conditions of a GEO RNA-seq study
Resource: http://www.ncbi.nlm.nih.gov/geo/

Up-regulated or higher (749):
Tle3, Bcl2, Actn1, Copa, Map4k4, Rassf2, Ankrd11, Dmxl1, Vsir, Abtb2, St8sia1, Ubr4, Zc3h12d, Nup153, Actb, Gpr83, Crebl2, Prg4, Nedd4, Gatad2b, Calr, Fyn, Hectd1, Ahsa2, Vps13d,
Bicdl1, Trim65, Prkacb, Zfp106, Ripor2, Dnah8, Hspa8, Hnrnpm, Kmt2b, Eif5, Itga4, Slc35d1, Ttc28, Fam78a, Ube2h, Il18r1, Ehd3, Eif4ebp2, Ccnd2, Eif4g2, Cdc42se1, Eef1b2, Ccnd3, Erbin, Api5,
Chtf8, Sf1, Nrp1, Numa1, Zap70, Slc12a2, Srrt, Zfp831, Il6ra, Clint1, Usp31, Myh9, Filip1l, Mapk1ip1l, Adgrl1, Pak2, Il2rb, Ksr2, Maf, Wdr26, Fkbp5, Nacc1, Prpf8, Iqgap1, Washc4,
Smad7, Atic, Setx, Dip2b, Aff3, Rcbtb1, Gm28438, Heatr1, P4ha1, Mlxip, Mbnl3, Sesn3, Cast, Papola, Usp34, Rapgef1, Parp3, Itih5, Stk4, Traf6, Tnk2, Sptan1, Clip1, Stk10, Foxk1,
Cxcr4, mt-Co2, Sec16a, Pom121, Smg1, Ahsa1, Hspd1, Atp1a1, Atp2a3, Patj, Cbl, Rps16-ps2, Pkd1, Ikzf4, Bcl11b, Atf7, Uggt1, Mllt6, Sec24c, Sf3b3, Dnmt3a, Heca, Prkar1a, Ralbp1, B4galt1,
Atp1b3, Ppp1r18, Atp13a3, Pan3, Zfp280b, Tpr, Retreg1, Mark2, Lef1, Ncoa3, Slc44a2, Arhgef18, mt-Nd4l, Card6, Ets1, Larp1, Rpl10a, Ankrd44, Arhgap4, Acly, Arid1a, Ablim1, Cct3, Nxpe3, Nt5e,
Diaph1, Ikzf2, Igf1r, Gcn1, Rangap1, Gm15500, Mat2a, Capn3, Eno1, Ino80d, Sla, Cdc42se2, Myo1g, Tmem106b, Maz, Lck, Btg1, Ttyh3, Mrtfa, Itgb2, Tubb5, Mbp, Nr2c2, Glul, Cep350,
Mtss1, Polr2a, Kdm5c, Trac, Ecm1, Endod1, Rassf5, Smc6, Elk4, Cblb, Rps9, Cd53, Rpl3, Dicer1, Ice1, Noct, Fam53b, Mob3a, Hivep3, Tbc1d14, mt-Nd2, mt-Cytb, Fasn, Macf1, St13,
Slc12a7, Usp24, Chd3, Id3, Ppp6r1, Klf13, Rab3ip, Atp8b2, Pabpc1, Tgfbr2, Cct4, Slc15a2, Celsr1, Huwe1, Plagl2, Fryl, Arf3, Slc22a5, Treml2, Fam107b, Gprasp1, Lbh, Nav2, Fos, Nfkb1,
Sfpq, Sell, Xlr3b, Cyth3, Carmil2, Eif4b, Hivep2, Zfp36l2, Csk, Zmiz1, Kat6a, Arid5a, Man1a, Kif1b, Akap11, Tgoln1, Susd6, Nfat5, Cyth4, Klf3, Inpp5d, Ywhab, Uba1, Grk2, Abcg1,
Ndrg3, Ints3, Trbc2, mt-Co3, Hsp90aa1, Adam10, Ncor2, Ldlrad4, Sipa1, Vav2, Cd4, Tagap, Pim1, Jun, Nrip1, Cdv3, St8sia6, Mtmr3, Arid2, Ski, Fkbp1a, Vars1, Dgkd, Nlrc3, Hbb-bs,
Rps4x, Lat, Nup210, Mgat5, Zbtb20, Tet3, Nipbl, Adamts6, Bhlhe40, Aak1, S1pr1, Kpnb1, Rps15a, Ttll4, Cnot1, Pum1, Ahcyl2, Elmo1, Rnf38, Sipa1l1, Sun2, Srcap, Sorl1, Slfn2, Adam19,
Tln1, Gramd1a, Igfbp4, Dennd2d, Akna, Phlpp1, Ide, Utrn, Ranbp2, Dusp11, Atp2b1, Nedd9, Fam168b, Itgb3, Ift80, mt-Nd1, Crebbp, Selplg, Raver1, Tmem123, Pcbp1, Rpl18, Lrrc32, Setd7, Ddx21,
Mfhas1, Man2a1, Tbc1d1, Sash3, Glg1, Pdcd4, Mga, Ddx6, Tox2, Rpl17, Sema4d, Sec24b, Elovl5, Spn, Zscan29, Ctnnb1, Wdr1, Dync1h1, Smg7, Stk17b, GM10800, Scd2, Man2a2, Gpr146, Rbm33,
Midn, Eeig1, Grap2, Akap13, Ston1, Crlf3, Dock2, Ubqln1, Htt, Crim1, Rcc2, Kmt2d, Ssh1, Znrf3, Dst, Lrig1, Add3, Nfatc1, Ccr6, Zfp451, Ikzf1, Mia2, Ube2i, Gm45062,
Cpt1a, Btaf1, Xxylt1, Ccr4, Phtf2, Tnks2, Itk, Cd96, Gtf2i, Iqgap2, Prrc2c, Cotl1, Hnrnpa2b1, Notch2, Eif4g1, Tnfaip3, Ppp1r9b, Plec, Etv3, Ptpn22, Lrp6, Mlec, Selenop, Taok1, Hipk1,
Pknox1, Epb41, Slmap, Rpl10-ps3, Ankrd12, Bptf, Nipal3, Klhl24, Ubr5, Slc38a1, Elf4, Ttc3, Stat5a, Fam120a, Fnbp1, Rasgrp2, Itsn2, Arhgdia, Arhgef11, St8sia4, Cytip, Nr3c1, Dock11, Eef1g, Pik3r5,
Mxd4, Setd1b, Usp9x, Slc28a2b, Chordc1, Stat4, Sh3bp5, Pi4ka, Sh3kbp1, Wasf2, Il4ra, Stip1, Brwd1, Ppp1ccb, Gbp2, Tent5c, Baz1b, Itpkb, Pdcd6ip, Dennd5a, Rps6ka3, Pitpnm2, Vps13a, Il17ra, Tmc6,
Hnrnpf, Bltp1, Rragd, Txnip, Rfx7, Eef2, Rere, Adgre5, Abhd2, Abhd8, Cmip, Lsp1, Bcl9l, Khsrp, Pitpnc1, Sh3bgrl2, Nfya, Rab6b, Ddi2, Lamp1, Evl, Bicd2, Wipf1, Asap1, Dgkz,
Prdm2, Ryr2, Ctdsp2, Arap2, Lfng, Brd4, Ubn2, Hsp90b1, Snrnp200, Actg1, Rad21, Ptpn6, P2rx7, Hspa9, Mical3, Foxp1, Sptbn1, Tespa1, Ddx17, Fmnl1, Vps13b, Kcnab2, Sec24a, Wdr82, B4galnt1,
Atp11a, Itgb7, Smc1a, Gramd4, Ahnak, Mob1a, Emsy, Sh2d3c, Dop1a, Eif4a-ps4, Rc3h1, Vim, GM20388, Dock8, Pik3cd, Gna13, Zyg11b, Galnt10, Mapk14, Hectd4, Jmjd1c, Bzw2, Itga6, mt-Co1, Cd3g,
Arhgap45, Skil, Hipk3, Resf1, Med13, Top2b, Chd2, Uck2, Tubgcp4, Prkdc, Emb, Aebp2, Xpo6, Anxa2, Prkd2, Mknk2, Tmem64, Thada, Irf4, Nsd3, Zfp609, Ncoa2, Scai, Apbb1ip, Ccdc50,
Crmp1, Tmsb4x, Nopchap1, Calm1, Usp3, Ywhaz, Dnaja1, Myo9b, Itgb1, Btla, Pum2, Syne1, Lax1, Cad, Trat1, Il16, Arrb1, Bach2, Phc3, Sidt1, Tecpr1, Herc1, Ccr7, Stat3, Helz,
Peak1, Dhx9, Tiam1, Lnpep, Dynll1, Trip12, Plagl1, Prrc2b, Zbtb37, Bzw1, Add1, Inpp4b, Nsg2, mt-Atp6, Rev3l, Gsk3b, Alkbh5, Ubn1, Tcf7, Dusp4, Pik3r1, Itgal, Lcp1, St6gal1, Saraf,
Plcg1, Rplp0, Ubtf, Ptges3, Rps5, Rorc, Rnf145, Canx, Trpc4ap, Rmnd5a, Med13l, Tnfaip8, Pdcd1, Mta2, Xpo7, Ptk2b, Laptm5, Orai2, Ppard, Cyfip2, Ywhag, Zfp871, Mycbp2, Map3k3, Gm12918,
Il7r, Satb1, Znrf1, Mdn1, Slamf6, Atp11b, Frmd8, Arid5b, Slc12a6, Eef1a1, Ppm1l, Il2ra, F2rl1, Ubxn4, Herc2, Pag1, Lrrc8c, Pip4k2b, Hsp90ab1, Nfatc2, Pds5b, Zbtb18, Zfp36l1, Kif21b, Cds2,
Tmem131, Xpo1, mt-Nd6, Tnfsf8, Fbrs, Prex1, Coro2a, Nin, Slc60a1, Mast3, Jade2, Flna, mt-Nd5, mt-Nd4, Tnpo2, Gbp2b, Rps20, Bcl2l11, Notch1, Rasa1, Tbc1d4, Ago2, Tars2, Ppp6r3, Lman2l,
Nsd1, Klhl6, Hsph1, Ubr2, Tacc1, Flnb, Trrap, Art2b, Pou2f2, Mybbp1a, Rprd2, Efr3a, Ptch1, Hcfc1, Hspa5, Rps28, Hipk2, Acp5, Prrc2a, Nufip2, Birc6, Lbr, Stat6, Phip, Tnrc6b,
Fkbp4, Jak1, Plekha1, Pde2a, Ssh2, Atm, Rasal3, Ttn, Gsta4, Kif3b, Ep300, Tmem245, Nod1, Ddit4, Pcnx1, Cap1, Rps19, Rapgef6, Ubash3a, Esyt2, Gltp, Ep400, Trpv2, Celf1, Mcl1,
Arhgap31, Foxn3, Kdm7a, Zbed6, Chd4, Kbtbd11, Msn, Igf2r, Prkcq, Lrp10, Ncor1, Cd3e, Pip4k2a, Tsc22d4, Slc38a6, Klf2, Cacybp, Thy1, Kmt2a, Kmt2c, Cyth1, Cic, Smc4, Dgka, Rack1

Down-regulated or lower (729):
Erdr1x, Itgb7, Ddx5, Rpl15, Timp2, Coro1a, Dennd1c, Sh3bgrl, Rpl7a, Ifi208, Luc7l2, Iigp1, H2-Ob, Tpi1, Hmgn2, Cd28, Lbr, Sp100, Itm2c, Lclat1, Zdhhc18, Rac2, S100a11, Rps27a-ps3, N4bp2,
Trim12a, Anxa6, Trbc2, Rplp2, Lrrfip1, Traf1, Sdf4, Rbm3, Tank, Gpr83, Cd48, Pfn1, Rcn1, Fkbp8, Rps27a, Rps12-ps3, Srsf1, Rpl23, Slc25a5, Zcchc7, Zc3hav1, Jun, Rpl18a, Miga1, Parp14,
Cyba, Ikzf3, Ewsr1, Xaf1, Myo1f, Rps3, Ypel3, Thy1, Pdia3, Rpl28, Ptma, Vsir, Rab8b, Dcaf15, Sash3, Rps28, Rps6ka1, Dhx58, Oaz1, Cndp2, Tpm4, Cbx7, Fus, Rab11fip4, Ms4a4b,
Dtx1, Gimap1, Chd3, Dock10, Chmp4b, Sf3b1, Hnrnpk, Srgn, Dazap2, mt-Co3, Sltm, Rpl7, Cd6, Samd9l, Rpl36al, BC094916, Irf9, Rpl18, Ifit2, Igtp, Rps19, Atrx, Rps17, Rps8, S100a6,
Phc3, Cish, Cflar, Hdac1, Eif5a, Rps3a1, Ip6k1, Slamf1, Atp11b, Psmb1, Mtmr3, Myl6, Eef2, Ptprcap, Rps4x, Ldha, Hnrnph1, Slc28a2, Rps10, Dusp5, Esyt1, Cybb, Ubb, Rpl37, Rpl23a,
Edem1, Trafd1, Irgm1, Ubash3b, Slfn8, Baiap3, Hnrnpdl, Tgfbr1, Cotl1, Npm1, Gimap6, Mier1, Actr2, Arhgap30, H2-Q4, Tyk2, Gbp6, Stk17b, Dcaf8, Tubgcp4, Map4k2, Calr, Psme2, Mcm6, Rpl13,
Tagln2, Tspan32, Twsg1, Rpl21, Ifngr1, Ehmt2, Tbc1d10c, Pnisr, Arl5c, Srsf2, Clic1, Ppib, Psma4, Nlrc5, Nop53, Prrc2c, Rigi, Ifi213, Cd200r1, Hnrnpa2b1, Gpi1, Rps26, Cd52, Ikzf2, Uba52rt,
Swap70, Rps27rt, Gvin2, Isg20, Mndal, Irgm2, Tapbp, Uba52, Casp3, Arpc2, Snx2, Spcs2, Hnrnpd, Mki67, Rap1b, Fau, Ctla4, Actr3, Gimap8, Ctps2, Trim34a, Ndfip1, Slc14a1, Arhgap45, Ccr2,
Crip1, Rpl17, Arpc4, Asxl1, Macroh2a1, Rpl10a, Rpl10a-ps1, Ifi47, Ptpn7, Hopx, Tut4, Rhoh, Leprotl1, Srsf5, Gbp8, Sting1, Fth1, Saraf, Rpl4, Ephx1, Lat, Eef1b2, Rpl27-ps3, Uba7, B2m, Acin1,
Rpl35rt, Cmtm7, Eif2ak2, Tigit, Rpl27, Rps16, Eef1a1, Ier5, Ifi209, Ttc14, Tmem154, Nek7, Cap1, Tlr1, Eif1, Gbp9, Phf11c, GM10800, Nbeal2, Vcpip1, Irf1, Rbm5, Naca, H2az1, Ssb,
Inpp5f, Xdh, Als2cl, Ctsa, Cab39, Calm1, Trp53inp1, Slfn5, Zfp207, Ccr4, Rinl, Samsn1, Rpl11, Gm42927, Cnbp, Fxyd5, Rpl3, Tle5, Laptm5, Tlr7, Ppm1m, Adcy7, Pnrc1, Ptprc, Rps12,
Cdc42, Lrp10, Vmp1, Pbxip1, Rnf213, Slc22a5, Arpc1b, Capza1, Cyrib, Daxx, Cd37, Mxd1, Frmd6, Traf7, Abca2, Bst2, Ftl1, Rnaset2a, Dek, Gimap3, Nup210, Nsa2, Hnrnpab, Tap2, Rpl35,
Hmgcr, Ucp2, H2-K1, Shisa5, Rnaset2b, Pkm, Psme1, Zscan29, Tnfrsf1b, Rpl36, Ift80, Rps13, Rps15a, Rpl37a, H3f3a, Dtx3l, Gbp3, Aim2, Ccnd2, Rsrp1, Cd53, Gm7536, Eif3f, Rps18, Psmb9,
Angptl2, Cdkn1b, Rps24, Tmem259, Gm28661, Rnf123, Arhgap4, Myb, Aldoa, Plekhg2, Hspa5, Fgl2, Malt1, Nherf1, Zap70, Srrm2, P2ry10, Gimap4, Sidt1, Lgals9, Tpt1-ps3, Cntrl, H2-Q7, Rps9, Rnf114,
Myc, Hivep1, Ifi203, Rpl19, Atp2b4, Helz2, Lims1, Capza2, Cd2, Srsf6, Rps25, Rps29, Msl2, Hnrnpl, Il2rb, Rpl29, Ifih1, Rps6-ps4, H2-T24, Ppp1r15a, Rpl34, Limd2, Slfn1, S100a10, Me3,
Nod1, Gbp10, Itih5, Sesn1, Ifi206, Izumo1r, Rplp1, Sat1, Arhgef1, Epsti1, Mbnl1, H3f3b, Gm2a, Ccnl1, Ctss, Rgs10, Cd5, Vps54, Rps5, Rpl27a, Tmbim6, Icam1, Gm9843, Il2rg, Hmgb1,
Cd3e, Junb, Glrx, Trim12c, Pml, Slc1a5, Gm29216, Snx5, Cd4, Rab37, Il27ra, Rps23, Slc25a3, Pitpnm1, Chd9, Jak2, Actg1, Ubc, Abcb1a, Nrn1, Rack1, Eif4a2, Abracl, Lag3, Sp110,
Tiam1, Nabp1, Tpr, H1f0, Rps11, Ptp4a2, Sumo2, Lcp1, Slc28a2b, Vasp, Rpl8, Slc35d1, Btf3, Npc2, Arid4a, Capn3, Ppp1ca, Rps23-ps1, Rps6, Ccr5, Zdhhc20, Ogt, Tmem123, Oas1a, Podnl1,
Prkar1a, Grip2, Cd3d, Rabgap1l, Hcls1, Serinc3, Matk, Rap1a, Ywhae, Ddx24, Cpsf7, Gm4956, Ifit3, Ahnak, Gzmb, Trbc1, Arhgap9, Rpl24, Cst7, Mx1, Ppm1b, Foxp3, Fyco1, Gpr68, Gm15500,
H2-T23, Trim30d, Lck, Rpl39, Trim25, Rpl36a, Tgtp2, Il2ra, Coro7, Plxnd1, Gimap9, Rpl35a, Cfl1, M6pr, Tpm3, Arel1, Slfn2, Psmb8, Ly6e, Eea1, Shfl, Ncoa7, Ifi27l2a, Lrrc32, Hnrnpa1,
Arl5a, Nfkbia, Tnfrsf9, N4bp1, Rps15, Tnfaip8, Irf7, Rps14, Apobec3, Tuba1c, Cbl, Hnrnpa0, Parp9, Gapdh, Agfg1, Lbh, Reps1, Snrnp70, Atp6-ps, Isg15, Mdh1, Rbm25, Ccnl2, B4galnt4, Adamts6,
Wdr1, Atp5f1c, Lcp2, Sh3bgrl3, Ddx60, Ybx1, Rpl30, Gnai2, Cep250, Il10ra, Luc7l3, Adam19, Tia1, Nucleolin, Plaat3, Arpc3, Hnrnpa3, Hnrnpll, Zbp1, Arl4c, Mtrnr2l7, Stat1, Unc13d, Hacd3, Spata13,
Prdx1, Sec11c, Rtp4, Rps7-ps3, Rps21, Nr4a1, Acap1, Pim1, Eif4a1, Cd3g, Rpl14, Tnfrsf18, Trim30a, Herc6, Zfc3h1, Dnajc8, Xrn2, Capzb, Itgav, Serpina3g, Atl3, B3gnt2, Prkca, Capg, Rpl6,
Gm10275, Maf, Arpc5, Oas2, Aopep, Cd82, Nxf1, Prpf38b, Rpsa, Ikbke, Anp32b, Fyn, Actb, Lgals3bp, Rpl32, Gbp4, Prdm1, Clec2d, Nfatc1, Rpl41, Cd74, Lars2, Cnbd2, Rps16-ps2, Tmsb10,
Gtpbp2, Rpl22, Rplp0, Gbp7, Tpt1, H2-T22, Ifit1bl1, Smad3, Pgk1, Il6st, 9930111J21Rik2, Hbs1l, Heca, Gpr55, Rps2, Top2a, Myl12a, H2-D1, Coro1b, Rps7, mt-Nd3, Ighm, Rpl31, Eif3e, Gvin3,
Gm10288, Gm15427, Ran, Serbp1, Cd247, Itgae, Il12rb1, Trim26, H2-Q5, Abca1, Myl12b, Hmgb2, Tnrc6a, Gvin1, Zfp281, S100a4, Mdm4, Rpl9, Neb, Casp8, Hif1a, Samhd1, Gm5641, Ctsb, Tnfrsf4,
Fnbp4, Gsto1, Arglu1, Rpl37rt, Ctso, Nampt, Gimap5, Ppp2ca, Adar, Leng8, Trac, Lrba, Chtop, Gramd1a, Gvin4, Ass1, H2-Q6, Rpl13a, Cd27, Oas3, Atr, Gbp5, Sell, Icos, Atf4,
Rpl10, Ezr, Tap1, Ifit1, Eif3h, Stat2, Slc12a6, Psap, Tapbpl, Cxcr3, Serf2, Rpl38, Hdac7, Wnk1, Hnrnpu, Pnrc2, Glcci1, Ly6a, Atp5f1d, Rpl26, Mdh2, Cd44, Lamc1, Ctcf, Sytl2,
Ppia, Fyb1, Galnt6, Snw1, Tmsb4x, Arhgdib, Ltb, Morf4l1, Gabbr1, Lgals1, Fhip1a, Gimap7, Tnip1, Lime1, Picalm, Ms4a6b, Ivns1abp, Cnn2, Sla, Cep85, Cd164, Itm2b, Wls, Fgfr1op2, Usp18,
Adap1, Clk1, Son

Study: GSE57272
